RN486
Homo sapiens, Harmonizome dataset DeepCoverMOA Drug Mechanisms of Action

Link: https://pubchem.ncbi.nlm.nih.gov/compound/46908026
Set type: drug perturbation
Association: gene-small molecule associations by differential expression of gene following small molecule perturbation
Measurement: protein expression by mass spectrometry

High expression (100):
- APOB (apolipoprotein B)
- NDFIP1 (Nedd4 family interacting protein 1)
- LAPTM4A (lysosomal protein transmembrane 4 alpha)
- NDFIP2 (Nedd4 family interacting protein 2)
- NCOA4 (nuclear receptor coactivator 4)
- APOE (apolipoprotein E)
- ITM2B (integral membrane protein 2B)
- ITM2C (integral membrane protein 2C)
- TMEM59 (transmembrane protein 59)
- FDFT1 (farnesyl-diphosphate farnesyltransferase 1)
- LRP10 (LDL receptor related protein 10)
- TNFRSF10D (TNF receptor superfamily member 10d)
- CRIM1 (cysteine rich transmembrane BMP regulator 1)
- APLP2 (amyloid beta precursor like protein 2)
- RNF149 (ring finger protein 149)
- HMGCS1 (3-hydroxy-3-methylglutaryl-CoA synthase 1)
- TMEM248 (transmembrane protein 248)
- TAX1BP1 (Tax1 binding protein 1)
- TNFRSF21 (TNF receptor superfamily member 21)
- HMGCR (3-hydroxy-3-methylglutaryl-CoA reductase)
- IFNGR1 (interferon gamma receptor 1)
- PSAP (prosaposin)
- MSMO1 (methylsterol monooxygenase 1)
- GINM1 (glycosylated integral membrane protein 1)
- SQLE (squalene epoxidase)
- SQSTM1 (sequestosome 1)
- NBR1 (NBR1 autophagy cargo receptor)
- PCSK9 (proprotein convertase subtilisin/kexin type 9)
- SCD (stearoyl-CoA desaturase)
- SPINT2 (serine peptidase inhibitor, Kunitz type 2)
- LDLR (low density lipoprotein receptor)
- TNFRSF10B (TNF receptor superfamily member 10b)
- RNF130 (ring finger protein 130)
- MAP1LC3B2 (microtubule associated protein 1 light chain 3 beta 2)
- OSMR (oncostatin M receptor)
- AREG (amphiregulin)
- IDI1 (isopentenyl-diphosphate delta isomerase 1)
- APP (amyloid beta precursor protein)
- BMPR1A (bone morphogenetic protein receptor type 1A)
- PIP4P2 (phosphatidylinositol-4,5-bisphosphate 4-phosphatase 2)
- ABHD2 (abhydrolase domain containing 2, acylglycerol lipase)
- PLD3 (phospholipase D family member 3)
- CYP51A1 (cytochrome P450 family 51 subfamily A member 1)
- RHOB (ras homolog family member B)
- SGMS2 (sphingomyelin synthase 2)
- GJC1 (gap junction protein gamma 1)
- DHRS2 (dehydrogenase/reductase 2)
- HGFAC (HGF activator)
- LSS (lanosterol synthase)
- ACSS2 (acyl-CoA synthetase short chain family member 2)
- TMEM185B (transmembrane protein 185B)
- B4GALT5 (beta-1,4-galactosyltransferase 5)
- CDKN1A (cyclin dependent kinase inhibitor 1A)
- ADGRG1 (adhesion G protein-coupled receptor G1)
- SLC38A2 (solute carrier family 38 member 2)
- FGFR4 (fibroblast growth factor receptor 4)
- CALCOCO2 (calcium binding and coiled-coil domain 2)
- F2R (coagulation factor II thrombin receptor)
- SDC4 (syndecan 4)
- ERG28 (ergosterol biosynthesis 28 homolog)
- MVK (mevalonate kinase)
- MFGE8 (milk fat globule EGF and factor V/VIII domain containing)
- IL10RB (interleukin 10 receptor subunit beta)
- CLDND1 (claudin domain containing 1)
- NEO1 (neogenin 1)
- DHCR24 (24-dehydrocholesterol reductase)
- SDCBP (syndecan binding protein)
- HSD17B7 (hydroxysteroid 17-beta dehydrogenase 7)
- CD63 (CD63 molecule)
- SC5D (sterol-C5-desaturase)
- ERBB3 (erb-b2 receptor tyrosine kinase 3)
- PTPRS (protein tyrosine phosphatase receptor type S)
- DHCR7 (7-dehydrocholesterol reductase)
- MTMR4 (myotubularin related protein 4)
- HMOX1 (heme oxygenase 1)
- MFAP3 (microfibril associated protein 3)
- SERINC5 (serine incorporator 5)
- LPIN1 (lipin 1)
- IFITM3 (interferon induced transmembrane protein 3)
- AXL (AXL receptor tyrosine kinase)
- HID1 (HID1 domain containing)
- ACAT2 (acetyl-CoA acetyltransferase 2)
- FAT1 (FAT atypical cadherin 1)
- LRP5 (LDL receptor related protein 5)
- GRN (granulin precursor)
- FRRS1 (ferric chelate reductase 1)
- IGSF8 (immunoglobulin superfamily member 8)
- TGFBR1 (transforming growth factor beta receptor 1)
- ACVR1B (activin A receptor type 1B)
- SAYSD1 (SAYSVFN motif domain containing 1)
- NEU1 (neuraminidase 1)
- SERINC3 (serine incorporator 3)
- FADS1 (fatty acid desaturase 1)
- JAK1 (Janus kinase 1)
- NEIL3 (nei like DNA glycosylase 3)
- MVD (mevalonate diphosphate decarboxylase)
- GGPS1 (geranylgeranyl diphosphate synthase 1)
- TYRO3 (TYRO3 protein tyrosine kinase)
- DDR1 (discoidin domain receptor tyrosine kinase 1)
- LRP11 (LDL receptor related protein 11)

Low expression (100):
- TMEM97 (transmembrane protein 97)
- RAD54L (RAD54 like)
- UBE2E2 (ubiquitin conjugating enzyme E2 E2)
- IFFO2 (intermediate filament family orphan 2)
- USP18 (ubiquitin specific peptidase 18)
- H1-2 (H1.2 linker histone, cluster member)
- CENPF (centromere protein F)
- DEPDC1B (DEP domain containing 1B)
- CDC20 (cell division cycle 20)
- DDX11 (DEAD/H-box helicase 11)
- CCNB1 (cyclin B1)
- RNF220 (ring finger protein 220)
- CCNA2 (cyclin A2)
- PLK1 (polo like kinase 1)
- PLEC (plectin)
- C8orf76 (chromosome 8 open reading frame 76)
- TPX2 (TPX2 microtubule nucleation factor)
- KIF22 (kinesin family member 22)
- MCM10 (minichromosome maintenance 10 replication initiation factor)
- KIF20A (kinesin family member 20A)
- HGH1 (HGH1 cochaperone)
- EXO1 (exonuclease 1)
- RUNX3 (RUNX family transcription factor 3)
- TOP2A (DNA topoisomerase II alpha)
- CDC6 (cell division cycle 6)
- TEN1 (TEN1 subunit of CST complex)
- ALKBH1 (alkB homolog 1, histone H2A dioxygenase)
- GPT2 (glutamic--pyruvic transaminase 2)
- SYDE1 (synapse defective Rho GTPase activating protein 1)
- ARHGAP19 (Rho GTPase activating protein 19)
- SKP2 (S-phase kinase associated protein 2)
- KNL1 (kinetochore scaffold 1)
- CUEDC2 (CUE domain containing 2)
- BUB1 (BUB1 mitotic checkpoint serine/threonine kinase)
- SUV39H1 (SUV39H1 histone lysine methyltransferase)
- HMGXB3 (HMG-box containing 3)
- CDCA2 (cell division cycle associated 2)
- KIF2C (kinesin family member 2C)
- PCLAF (PCNA clamp associated factor)
- INCENP (inner centromere protein)
- TRAIP (TRAF interacting protein)
- NUSAP1 (nucleolar and spindle associated protein 1)
- GGH (gamma-glutamyl hydrolase)
- KIFC3 (kinesin family member C3)
- FUCA1 (alpha-L-fucosidase 1)
- SIAE (sialic acid acetylesterase)
- GPX4 (glutathione peroxidase 4)
- ANLN (anillin, actin binding protein)
- PSAT1 (phosphoserine aminotransferase 1)
- KIF18A (kinesin family member 18A)
- ECT2 (epithelial cell transforming 2)
- SELENOH (selenoprotein H)
- MTFR2 (mitochondrial fission regulator 2)
- CCDC34 (coiled-coil domain containing 34)
- CTSC (cathepsin C)
- SACK1D (scaffolding CK1 anchoring protein D)
- SPDL1 (spindle apparatus coiled-coil protein 1)
- BUB1B (BUB1 mitotic checkpoint serine/threonine kinase B)
- TMEM242 (transmembrane protein 242)
- GTSE1 (G2 and S-phase expressed 1)
- CDCA8 (cell division cycle associated 8)
- AKTIP (AKT interacting protein)
- MALSU1 (mitochondrial assembly of ribosomal large subunit 1)
- MED29 (mediator complex subunit 29)
- UBE2S (ubiquitin conjugating enzyme E2 S)
- CENPP (centromere protein P)
- CLSPN (claspin)
- TBC1D22B (TBC1 domain family member 22B)
- SCARA3 (scavenger receptor class A member 3)
- PIMREG (PICALM interacting mitotic regulator)
- ENPP1 (ectonucleotide pyrophosphatase/phosphodiesterase 1)
- PDSS1 (decaprenyl diphosphate synthase subunit 1)
- G2E3 (G2/M-phase specific E3 ubiquitin protein ligase)
- CDC7 (cell division cycle 7)
- GPX1 (glutathione peroxidase 1)
- GMNN (geminin DNA replication inhibitor)
- MIS18BP1 (MIS18 binding protein 1)
- FYTTD1 (forty-two-three domain containing 1)
- KPNA2 (karyopherin subunit alpha 2)
- LRR1 (leucine rich repeat protein 1)
- TUBD1 (tubulin delta 1)
- DCLRE1A (DNA cross-link repair 1A)
- OBI1 (ORC ubiquitin ligase 1)
- DLGAP5 (DLG associated protein 5)
- SMTN (smoothelin)
- HJURP (Holliday junction recognition protein)
- SF1 (splicing factor 1)
- FBXO45 (F-box protein 45)
- CDCA3 (cell division cycle associated 3)
- TACC3 (transforming acidic coiled-coil containing protein 3)
- LRP4 (LDL receptor related protein 4)
- USP37 (ubiquitin specific peptidase 37)
- CNTLN (centlein)
- ARHGAP11A (Rho GTPase activating protein 11A)
- DMWD (DM1 locus, WD repeat containing)
- C5orf34 (chromosome 5 open reading frame 34)
- CENPK (centromere protein K)
- ING4 (inhibitor of growth family member 4)
- MKI67 (marker of proliferation Ki-67)
- HELLS (helicase, lymphoid specific)
